Organism: Homo sapiens
Source: CM4AI KOLF21J CRISPRi Gene Perturbation Atlas, Harmonizome

Up-regulated genes (231):
AADACL2, ACAD8, ACVR1B, ADAM2, ADAM21, ADAMTSL5, ADNP2, AGR3, ANGPTL3, APOC4, AQP8, ATOH7, AVP, BAG4, BMX, BSPH1, BTC, C10orf105, C12orf56, C17orf114, C2CD4A, C3orf18, C4orf36, CADPS, CASQ1,
CATSPERH, CATSPERZ, CBX4, CBY2, CCDC146, CCNJ, CEACAM21, CEACAM8, CERKL, CES4A, CFH, CH25H, CHPT1, CHRNB3, CHRND, CIDEA, CIMAP1C, CLCA2, CLEC14A, CLXN, CNOT2, CORT, CPA5, CRTAM, CSAG1,
CST7, CXorf49C, CYP2A6, CYP2J2, CYSLTR1, DAO, DEFB131B, DERA, DLG2, DNAAF1, DNAH12, DUOX2, DUSP10, DYDC1, EIF2S3B, EIPR1, ELFN2, EPHB3, ERICH3, ESPNL, EVPL, EVPLL, EXOSC1, EYA4, EZHIP,
FAM135B, FKBP6, FLI1, FOXF1, FSCN2, GATA6, GDF9, GGTA1, GLYATL1B, GPR20, GPR4, GPR61, GPR85, H2BC3, HBZ, HCRT, HHLA2, HIBCH, HRH2, HSF2, HSPB9, IFNE, IL17REL, IL1R2, IMPG2,
INO80D, INSL6, IRAG2, IRGM, KCNA2, KCNK3, KIF23, KIF6, KISS1, KLHL41, KLK15, KLLN, KMT2E, KPNA2, KRT17, LENEP, LGALS12, LLGL1, LMX1A, LZTR1, MAGEA11, MAGIX, MAMLD1, MMP24OS, MNX1,
MPZL3, MROH6, MS4A6E, MSX2, MUC21, MYEOV, NCF4, NKX6-2, NOTUM, OCM, OPN4, OR10H5, OR3A3, OR8D4, OR9Q1, ORM1, OVOL3, P2RX1, P2RX6, P2RY13, PAX7, PCDHB4, PITPNM2, PKD1L2, PLA2G5,
PLIN1, PNLIPRP2, PNMA1, POPDC2, POU2AF3, PPM1A, PPP6C, PPRC1, PSD2, PSMA8, PTGDS, PTGFR, PYHIN1, RAD9B, RERGL, RETNLB, RFPL2, RGCC, RPL3, RTP2, RXFP2, S1PR5, SAA1, SCG2, SEC14L5,
SERPINB2, SGMS2, SHTN1, SIDT1, SIGLEC15, SLC11A1, SLC30A4, SLC38A11, SLC41A3, SLC45A2, SMC5, SOWAHB, SPAM1, SPAST, SPDYC, SPI1, SPINT3, SPRR2A, SRGN, STN1, SYNCRIP, SYNGR4, SYNPO2L, TAL2, TAS2R43,
TBX20, TEX101, TGM3, TIPE3, TKTL1, TMEM156, TMPRSS13, TMPRSS6, TNFRSF6B, TNPO2, TPM4, TRPC4, TRUB1, TSPAN6, TTLL13, UBP1, UCP1, VAX2, WDFY4, WFDC9, WNT3A, WT1, ZBTB16, ZC3H11B, ZCWPW2,
ZFYVE21, ZMYND19, ZNF195, ZNF211, ZNF257, ZNF560

Silenced gene: ZNF132
